# CPC006 HA1E 24H-sid 26681509-88.8

Organism: Homo sapiens
Source: Enrichr library LINCS L1000 Chem Pert
Set type: genes differentially expressed after treatment with a drug or compound
Resource: https://clue.io/

Up-regulated or higher (124):
PLIN3 ASRGL1 PSG3 PRPF18 CDH3 PTK2B PIP ZNF33B PDLIM4 ABI2 ARHGAP26 RNF34 POLR2I CCL25 SPICE1 SMC1A CGGBP1 STK17A C2CD5 CSK TJAP1 CBX3 KRT5 CXCR4 IFT122
NTRK2 KDM4A APEH PGAM1 ALG12 CA4 ITGA1 UBE2C GSAP XRCC4 MAP2K2 PMM2 KERA APOBEC3G FBXO9 C5 LILRB3 TCP11L1 INTS9 WASHC3 PLEKHA6 MACF1 NR0B2 ZNF107 CTF1
APOE MSX1 NPRL3 GLRA3 BRCA2 RAB3GAP1 KAZALD1 MTMR7 INVS MEIS3P1 INO80B SULT1E1 CCL2 NR0B1 IMPG1 MELK ZWINT TCP10L DICER1 FOXC2 ABCA1 NCR3 TGM3 PTGES ATP6V0C
ITPK1 ANP32A APOC1 LOC440434 ADAM23 ITGA10 KIAA0894 SYNRG BTF3P11 KCNH6 PIP4K2A PTMA MAPRE3 CPD ENDOU TLL2 HDAC6 TBC1D1 IGHM CDHR1 IL16 TAX1BP1 CD40 CEP76 NBR1
OSBPL7 CLCNKB IL6ST NCR1 ABCA4 GADD45A HSP90B1 GTSE1 PTPRO CFH SYNGR3 OAT ADAMTS7 ADCYAP1 BMP7 HSPH1 JAK3 NOX1 RPL28 CAPG KCNN4 ERLIN1 UBR7 KRT4

Down-regulated or lower (162):
ACKR1, CTDP1, CALR, KDSR, IKBKB, CDSN, CD7, CPS1-IT1, DDX3X, RPA1, GULP1, RNMT, GINS1, TMED10, NUS1P3, GOLPH3, CLTCL1, GORASP2, HCG4, NPR2, HMGCS1, HROB, CMAHP, AGA, STAT5B,
CETN2, CSGALNACT2, HEBP1, EVA1B, OXCT1, ELOC, CCDC92, CCL18, COPE, TMEM268, DNPH1, CSPG4, MUC1, NCK2, PSMG1, ADRB2, NUP133, RAB27A, FIRRM, PPP2R3C, RALGDS, POP4, ST3GAL5, SLC37A4, NALF2,
AP1M2, CA12, GH1, KCTD5, CHD7, DCK, NOTCH1, CHRNA3, PLEKHJ1, HLF, EPS8L2, CCDC59, CD40, CD28, COPB2, CHRNA4, BTC, WNT7A, CTDSP1, AP3D1, TP53BP1, CALD1, HTRA1, FBXO38, APBB2,
B9D1, NPEPL1, WSB2, GRN, ABCC3, CPNE6, HNF4A, CPS1, DAXX, ACSBG1, ERAP1, ACADL, GGA1, H4C4, TGFBR2, DHRS7B, ARID5B, CREM, ASB1, LSR, PIGB, ESS2, BUB1, EPS8L1, ESRRA,
ACOX1, CAPRIN2, KNOP1, B3GALT2, SOCS2, FLAD1, CADM4, CNTNAP1, MAPKAPK2, DRD1, ABCF3, FDPS, CBLB, BMP1, DPY19L2P2, PSMD9, SNX6, DICER1, ARRB2, STK25, BBIP1, C14orf93, RSRP1, CDC5L, CRYBB1,
ERBIN, TJP1, MEF2C, SLC2A6, CASP2, NOP14-AS1, AKT1, CCDC33, CDK2, CAMK1G, ADCY2, CDC25A, CDKN2D, ADCK2, EIF3M, CD1B, KIFBP, DRAM1, RREB1, CCNC, EDDM3B, REEP4, GUCY1A2, SPDEF, KYAT3,
LDLRAD4, ATF4, SLC5A6, ATP6V1D, CTNNA1, BCLAF1, ADO, BOP1, GET1, CACNG4, PKLR, FNDC4
